# CRCGN015_MCF10A_48H:B19

Organism: Homo sapiens
Source: Harmonizome dataset Carcinogenome Chemical Perturbation Carcinogenicity Signatures
Set type: small molecule perturbation
Association: gene-small molecule perturbation associations by differential expression of gene following small molecule perturbation
Measurement: gene expression by L1000 assay

dibenz(a,h)anthracene 98.59 um perturbation at 48 h in MCF10A (Carcinogenome)

Increased expression (56):
TIPARP, HBA1, DLK1, IL1B, RBM15B, RIN2, QTRT2, ARAF, PDE2A, PRKCQ, ADAM9, RAMP2, SLC7A10, PMM2, PDE1A, GPATCH1, EPHB2, ITGA2B, DCSTAMP, IL9R, KLRB1, SOCS2, PPARG, VAMP7, HBEGF,
TMEM109, COL11A2, WDR46, MGRN1, CAB39, METTL22, OGN, MYBL1, DHRS3, DDR2, PEX14, SLC15A3, F2RL2, IL5, FOXF1, COL8A2, FGR, G0S2, VSTM4, BDKRB2, JCAD, TMEM101, PIWIL1, TSHR, PDGFRL,
AOC3, DRAP1, POLD3, KIAA0319, SULT1C4, COL14A1

Decreased expression (48):
- CRK (CRK proto-oncogene, adaptor protein)
- ANKRD10 (ankyrin repeat domain 10)
- PLS1 (plastin 1)
- NFKBIA (NFKB inhibitor alpha)
- SLC35F2 (solute carrier family 35 member F2)
- S100A8 (S100 calcium binding protein A8)
- HSPB1 (heat shock protein family B (small) member 1)
- MELK (maternal embryonic leucine zipper kinase)
- TXNDC9 (thioredoxin domain containing 9)
- NLRP4 (NLR family pyrin domain containing 4)
- OXA1L (OXA1L mitochondrial inner membrane insertase)
- PLK1 (polo like kinase 1)
- PUF60 (poly(U) binding splicing factor 60)
- LTF (lactotransferrin)
- KRT7 (keratin 7)
- MSMO1 (methylsterol monooxygenase 1)
- NAA10 (N-alpha-acetyltransferase 10, NatA catalytic subunit)
- AKIRIN1 (akirin 1)
- IMPDH2 (inosine monophosphate dehydrogenase 2)
- AHCY (adenosylhomocysteinase)
- SDHB (succinate dehydrogenase complex iron sulfur subunit B)
- CHL1 (cell adhesion molecule L1 like)
- CASP7 (caspase 7)
- HNRNPF (heterogeneous nuclear ribonucleoprotein F)
- SIGIRR (single Ig and TIR domain containing)
- MRPL12 (mitochondrial ribosomal protein L12)
- ZMAT3 (zinc finger matrin-type 3)
- RBM39 (RNA binding motif protein 39)
- AHNAK2 (AHNAK nucleoprotein 2)
- ILK (integrin linked kinase)
- UBXN7 (UBX domain protein 7)
- ADGRA3 (adhesion G protein-coupled receptor A3)
- YAF2 (YY1 associated factor 2)
- CLK4 (CDC like kinase 4)
- PLIN3 (perilipin 3)
- EGLN1 (egl-9 family hypoxia inducible factor 1)
- ING1 (inhibitor of growth family member 1)
- LDHA (lactate dehydrogenase A)
- FN1 (fibronectin 1)
- VWA1 (von Willebrand factor A domain containing 1)
- SMARCD2 (SWI/SNF related BAF chromatin remodeling complex subunit D2)
- PLOD3 (procollagen-lysine,2-oxoglutarate 5-dioxygenase 3)
- TPST1 (tyrosylprotein sulfotransferase 1)
- COQ8A (coenzyme Q8A)
- C1QBP (complement C1q binding protein)
- RAMP1 (receptor activity modifying protein 1)
- EZH2 (enhancer of zeste 2 polycomb repressive complex 2 subunit)
- TCTA (T cell leukemia translocation altered)
